Gene list: Perturb_12663_KD_SLNCR1_SRP070082
Species: Homo sapiens
Database: Harmonizome dataset PerturbAtlas Signatures of Differentially Expressed Genes for Gene Perturbations
Description: KD perturbation targeting SLNCR1 in melanoma WM1976 cell line (Study accession: SRP070082) (PerturbAtlas)
Set type: gene perturbation
Association: gene-gene perturbation associations by differential expression of gene A following perturbation of gene B
Measurement: gene expression by RNA-seq

Increased expression (100):
- CCN3 (cellular communication network factor 3)
- CELSR1 (cadherin EGF LAG seven-pass G-type receptor 1)
- CLDN1 (claudin 1)
- TECPR2 (tectonin beta-propeller repeat containing 2)
- DESI1 (desumoylating isopeptidase 1)
- ZNF367 (zinc finger protein 367)
- CEMIP2 (cell migration inducing hyaluronidase 2)
- IL1RAP (interleukin 1 receptor accessory protein)
- SHTN1 (shootin 1)
- INPP5A (inositol polyphosphate-5-phosphatase A)
- CRIM1 (cysteine rich transmembrane BMP regulator 1)
- NAA50 (N-alpha-acetyltransferase 50, NatE catalytic subunit)
- SMIM15 (small integral membrane protein 15)
- JUN (Jun proto-oncogene, AP-1 transcription factor subunit)
- DENND5B (DENN domain containing 5B)
- RAB15 (RAB15, member RAS oncogene family)
- GXYLT1 (glucoside xylosyltransferase 1)
- ERC1 (ELKS/RAB6-interacting/CAST family member 1)
- PPP1R3B (protein phosphatase 1 regulatory subunit 3B)
- DRAM1 (DNA damage regulated autophagy modulator 1)
- NES (nestin)
- BPNT2 (3'(2'), 5'-bisphosphate nucleotidase 2)
- NOTCH1 (notch receptor 1)
- RYK (receptor like tyrosine kinase)
- SMC1A (structural maintenance of chromosomes 1A)
- ELL2 (elongation factor for RNA polymerase II 2)
- NIBAN1 (niban apoptosis regulator 1)
- MAP4K5 (mitogen-activated protein kinase kinase kinase kinase 5)
- SDC1 (syndecan 1)
- GAS1 (growth arrest specific 1)
- PTPRU (protein tyrosine phosphatase receptor type U)
- CCDC71L (coiled-coil domain containing 71 like)
- PABPC4 (poly(A) binding protein cytoplasmic 4)
- STX6 (syntaxin 6)
- MGAT5B (alpha-1,6-mannosylglycoprotein 6-beta-N-acetylglucosaminyltransferase B)
- PI15 (peptidase inhibitor 15)
- HEATR1 (HEAT repeat containing 1)
- GADD45A (growth arrest and DNA damage inducible alpha)
- JUND (JunD proto-oncogene, AP-1 transcription factor subunit)
- TGFBI (transforming growth factor beta induced)
- FN1 (fibronectin 1)
- PMP22 (peripheral myelin protein 22)
- XYLT1 (xylosyltransferase 1)
- OCRL (OCRL inositol polyphosphate-5-phosphatase)
- AMOTL2 (angiomotin like 2)
- RPL7L1 (ribosomal protein L7 like 1)
- GOLT1B (golgi transport 1B)
- SSU72 (SSU72 homolog, RNA polymerase II CTD phosphatase)
- WTIP (WT1 interacting protein)
- LPCAT1 (lysophosphatidylcholine acyltransferase 1)
- MKRN1 (makorin ring finger protein 1)
- H1-0 (H1.0 linker histone)
- BTG2 (BTG anti-proliferation factor 2)
- SLC16A6 (solute carrier family 16 member 6)
- UGT8 (UDP glycosyltransferase 8)
- LASP1 (LIM and SH3 protein 1)
- GASK1B (golgi associated kinase 1B)
- ANXA1 (annexin A1)
- TPM4 (tropomyosin 4)
- TNFRSF10B (TNF receptor superfamily member 10b)
- SRPRA (SRP receptor subunit alpha)
- KCNAB2 (potassium voltage-gated channel subfamily A regulatory beta subunit 2)
- HDGF (heparin binding growth factor)
- ZMYND19 (zinc finger MYND-type containing 19)
- UBE2G2 (ubiquitin conjugating enzyme E2 G2)
- SERPINH1 (serpin family H member 1)
- DACT1 (dishevelled binding antagonist of beta catenin 1)
- ROBO1 (roundabout guidance receptor 1)
- LIMCH1 (LIM and calponin homology domains 1)
- H1-10 (H1.10 linker histone)
- BIRC5 (baculoviral IAP repeat containing 5)
- SRPRB (SRP receptor subunit beta)
- CNN3 (calponin 3)
- MARVELD1 (MARVEL domain containing 1)
- UHMK1 (U2AF homology motif kinase 1)
- CDV3 (CDV3 homolog)
- ECE1 (endothelin converting enzyme 1)
- GLUL (glutamate-ammonia ligase)
- EPHB4 (EPH receptor B4)
- ATP6V1A (ATPase H+ transporting V1 subunit A)
- SLC25A16 (solute carrier family 25 member 16)
- PLAT (plasminogen activator, tissue type)
- RPUSD3 (RNA pseudouridine synthase D3)
- ST13 (ST13 Hsp70 interacting protein)
- PLXNB2 (plexin B2)
- PITPNA (phosphatidylinositol transfer protein alpha)
- RHOA (ras homolog family member A)
- CDK6 (cyclin dependent kinase 6)
- CXCL1 (C-X-C motif chemokine ligand 1)
- LDLR (low density lipoprotein receptor)
- ARPC5 (actin related protein 2/3 complex subunit 5)
- PROM1 (prominin 1)
- SLC6A8 (solute carrier family 6 member 8)
- CROT (carnitine O-octanoyltransferase)
- PLEKHG3 (pleckstrin homology and RhoGEF domain containing G3)
- TUB (TUB bipartite transcription factor)
- FERMT2 (FERM domain containing kindlin 2)
- MRPL34 (mitochondrial ribosomal protein L34)
- SH3TC2 (SH3 domain and tetratricopeptide repeats 2)
- MORF4L2 (mortality factor 4 like 2)

Decreased expression (100):
ITGA6, CBFB, FNDC3A, GTPBP1, RAB22A, PDE3B, WWC3, AKT3, IPO8, PIK3C2A, DENND6A, PPP1R2, MFAP3L, FKBP1A, ANKS1A, MGAT5, NDC1, GOLM1, ANKRD52, ADCY1, RETREG1, NFATC2, PCNX1, CILK1, SOX6,
TNRC6C, ENTPD4, DLD, LPP, CNOT6, DSTYK, MTHFR, SLC39A9, TP53INP1, ACVR2B, NRIP3, RNF168, ACSL4, MTHFD2, GALNT7, TRMT2B, ASB1, TNIK, PHKB, SMG7, SENP5, SLC26A2, CD99L2, AAK1, CAMK2D,
NEU1, SLCO5A1, PRR11, RPS6KA2, TMEM41B, RNF2, PHF6, ITGAV, DCUN1D1, COQ10B, UBE2K, RBPJ, CLASP1, GSKIP, SNX10, ROCK2, YPEL2, CDK19, TAOK1, COLGALT2, NUP50, BLMH, HIPK2, RABGGTA, PTPRK,
DOCK10, PIK3CB, PAK2, FAM217B, WIPI2, KCNQ5, AP4E1, GPR107, AKAP12, FRMD3, RAB8B, NOLC1, BSDC1, KCTD10, TYRO3, RRM2B, TNFAIP1, TRIM23, GPAT3, ZNF687, GPD2, ATXN1L, ATF2, UBFD1, PHIP
